Organism: Rattus norvegicus
Source: Enrichr library TG GATES 2020
Set type: genes differentially expressed in rat or human cells and tissues after a compound
Resource: https://toxico.nibiohn.go.jp/english/

Genes (1006):
Aadac, Aarsd1, Abat, Abca8, Abca8a, Abcc2, Abcc8, Abhd1, Abhd2, Ablim1, Abtb1, Acaa2, Acad11, Acadsb, Acadvl, Acat1, Acbd6, Acly, Acmsd, Aco1, Aco2, Acot1, Acot2, Acot3, Acot4,
Acot7, Acot8, Acsl3, Acss2, Acyp1, Acyp2, Adam15, Adam22, Adgre1, Adgrf5, Adgrg2, Adgrv1, Adh1c, Adh4, Adh7, Adig, Adipor2, Adrm1, Adtrp, Aen, Ahsa1, Aif1, Aig1, Ak6, Akap8l,
Akr1c14, Akr7a3, Alas2, Alcam, Aldh1a1, Aldh1b1, Aldh1l2, ALDR5, Alg8, Anapc15, Ang, Angptl2, Angptl4, Ankhd1, Anp32b, Anp32e, Anxa7, Dao, Ap1s3, Apex1, Aplnr, Aplp2, Apoa4, Apoa5, Apobec1,
Appl2, Aqp3, Aqp7, Aqp9, Arap1, Arfgap3, Por, Arhgap11a, Arhgap12, Arhgap19, Arhgef19, Arhgef26, Arl6ip1, Arnt, Arpp19, Arrdc4, Asf1a, Asf1b, Aspg, Asph, Aspm, Ass1, Atad2, Atg12, Atosa,
Atox1, Atp2b2, Atr, Aurka, Aurkb, Avpr1a, Awat1, B4galt1, Bbox1, Bbs2, Bbs4, Bcl6b, Bcor, Bhlhe40, Bhmt2, Birc5, Blm, Bmf, Bmp8a, Bub1, Bub1b, Bud23, Bysl, Bzw1, C18h18orf54,
C1h9orf40, C1qa, C1qb, C1S1, C2cd2l, C2h4orf46, C8h3orf62, Ca3, Ca5a, Cacna2d3, Cacybp, Calr, Caprin1, Carhsp1, Cbx5, Ccdc125, Ccdc34, Ccl6, Ccna2, Ccnb1, Ccnb2, Ccnd1, Ccne1, Ccne2, Ccnf,
Ccng1, Cct2, Cct6a, Cct8, Cd163, Cd1d1, Cd53, Cd5l, Cd99l2, Cdc20, Cdc45, Cdca2, Cdca3, Cdca5l1, Cdca7, Cdca8, Cdk2, Cdk5rap2, Cdkn2c, Cdkn2d, Cdkn3, Cdo1, Cdt1, Ceacam1, Cebpz,
Cenpe, Cenpf, Cenpi, Cenpk, Cenpl, Cenpn, Cenpq, Cenpt, Cenpu, Cenpw, Cep76, Cfhr4, Chac2, Chaf1a, Chaf1b, Chchd5, Chchd6, Chd1l, Chd7, Chd9, Chek1, Chek2, Chic1, Chkb, Chrna2,
Chtf18, Ciao2b, Cidea, Cidec, Cited2, Cks2, Clcn5, Cldn10, Clec2d2l2, Clec4a3, Clec4f, Clic2, Clmb, Colq, Cltb, Clybl, Cmss1, Cmtm8, Col4a3, Coq10a, Coq8a, Coro1a, Coro7, Cpa3, Cpb1,
Cpt1a, Cpt1b, Cpt2, Crat, Creb3l3, Crebrf, Creg1, Crem, Crot, Crppa, Crybg2, Cryl1, Cse1l, Csrp1, Csrp2, Ctf1, Ctps1, Ctss, Cyb5r3, Cyfip2, Cyp27a1, Cyp2j4, Cyp2t1, Cyp4a1, Cyp4a3,
Cyp4f6, Cyp4v3, Cyp7a1, Cyp8b1, Daam1, Dact2, Dag1, Dck, Dcp2, Dctpp1, Dcxr, Ddah1, Ddias, Ddx21, Ddx39a, Ddx60, Decr1, Decr2, Dek, Depdc1b, Dgat1, Dhdds, Dhrs4, Diaph3, Dio1,
Dixdc1, Dkc1, Dlgap5, Dnajb9, Dnajc9, Uox, Donson, Dpt, Dpy19l3, Dscc1, Dsn1, Dstl1, Dtl, Dtymk, Dusp1, Dusp6, Dut, DYNLT1A, Dyrk2, E2f1, E2f5, E2f8, Ech1, Eci1, Eci2,
Ect2, Edem1, Efna5, Ehhadh, Eif2ak3, Eif2b2, Eif2s1, Eif4e2, Elapor1, Emc6, Enc1, Enpp5, Ephb6, Ephx2, Ercc6l, Erp44, Esco2, Espl1, Esr1, Ethe1, Exo1, Exosc7, Exosc8, Extl1, Ezh2,
Fabp12, Fabp5, Fabp7, Fam117b, Fam72a, Fancb, Fancd2, Fasn, Fastkd2, Fbxl5, Fbxo5, Fcer1g, Fchsd2, Fcna, Fen1, Fgfr3, Fggy, Fig4, Fitm2, Fkbp11, Fkbp3, Fkbp5, Fmo1, Fmo3, Fn3k,
Foxm1, Ftsj3, Fyco1, Fzd4, G2e3, Gabbr1, Gale, Gas2l3, Gas6, Gclc, Gclm, Gde1, Gdf11, Ghitm, Gins1, Gins4, Gldc, Glrx3, Gls2, Glyatl2, GM14744, GM4961, GM9833, Gmfb, Gmnn,
Gmppb, Gnai3, Gne, Golt1a, Got1, Gpam, Gpatch11, Gpatch4, Gpr146, Gpr19, Gpsm2, Gpt2, Gpx2, Gsdmd, Gstcd, Gsta3, Gtf2h1, Gtse1, Gys2, H1f10, H2al2l, H2ax, H2az1, H2bc21, H3c1,
H6pd, Hacd1, Hacl1, Hadha, Hadhb, Hat1, Haus4, Haus5, Haus6, Haus7, Hck, Hdc, Hdip1, Hectd1, Hes6, Hexb, Hibch, Higd1a, Hip1, Hirip3, Hlcs, Hmgcl, Hmgcs1, Hmgcs2, Hmgn2,
Hmmr, Hmox1, Hnrnpa1, Hoga1, Hopx, Hpf1, Hscb, Hsd11b2, Hsd17b2, Hsd17b4, Hsdl2, Hsp90ab1, Hspa14, Hspb1, Hspd1, Hsph1, Htatip2, Htra1, Hyal3, Hycc2, Hyi, Hyou1, Hypk, Icoslg, Idi1,
Ier2, Ier5, Ifi27l2a, Ifit3, Ifitm3, Ifrd2, Ift25, Ift57, Igfbp4, Il11ra1, Il18, Il18bp, Il1r1, Il6r, Ildr2, Impa2, Impdh2, Incenp, Inhba, Inhbe, Ipo11, Ipo4, Ipo5, Iqgap3, Irs2,
Irs3, Isyna1, Itgal, Itgb3bp, Iyd, Jpt1, Junb, Kdsr, Khk, Kif11, Kif14, Kif18a, Kif18b, Kif20a, Kif20b, Kif21a, Kif22, Kif23, Kifc1, Klf12, Klf13, Kmo, Kmt5a, Kng2, Knstrn,
Kntc1, Kpnb1, Krtap1-5, L2hgdh, L3hypdh, L3mbtl3, Lactb2, Lap3, Laptm5, Cdk1, Ldhd, Lgals3bp, Lgals9, Lgr4, Lig1, Lima1, Lin54, Lin9, Lmnb1, Lmnb2, LOC100909491, LOC100910558, LOC100910973, LOC100911030, LOC102546784,
LOC102550606, Lonp2, Lpcat3, Lpin1, Lrp3, Lrp5, Lrrc8d, Lrrfip1, Lsm2, Lsm3, Lsm8, Ly6e, Ly86, Mad2l1, Mafb, Magohb, Manba, Map3k12, Map4k4, Map7d1, Mapk1, Mat1a, Mbd3l1, Mbl1, MCHM2,
Mcm3, Mcm4, Mcm5, Mcm6, Mcm7, Mcm8, Mcrip2, Mdfic, Me1, Melk, METTL7A1, Mgat2, Mgat4b, Mgll, Mgme1, Mical2, Mid1ip1, Mims2, Miox, Mis18a, Mki67, Mknk2, Mllt3, Mlycd, Mmd2,
Mmgt1, Mms22l, Mnd1, Mpc1, Mpc2, Mrpl18, Mrpl49, Mrps18b, Mrto4, Ms4a6a, Msh3, Mterf4, Mtmr7, Mtss1, Mx1, Mxd3, Mybbp1a, Mybl1, Myh10, Myo1b, Myo5b, Naa40, Naga, Nap1l1, Nasp,
Nat8f4, Nbn, Ncapd2, Ncapd3, Ncapg2, Ncaph, Ncaph2, Nceh1, Ndc1, Nde1, Ndufaf4, Nek6, Neto2, Nfil3, Nim1k, Nipsnap1, Nme6, Nolc1, Nop56, Nop58, Nr1i3, Nr3c1, Nrbp2, Nrg1, Nsd3,
Nt5c3b, Nt5e, Nucleolin, Nudcd3, Nuf2, Nup133, Nup155, Nup205, Nup210, Nup37, Nup85, Nup93, Nupr1, Nusap1, Nxt1, Oaf, Oas1a, Odc1, Osbpl11, Osbpl1a, Otub2, Otud6b, P2ry2, Pa2g4, Pak1ip1,
Pank1, Papss2, Parp9, Parpbp, Pbdc1, Pbk, Pbx3, Pbxip1, Pclaf, Pcna, Pcsk6, Pctp, Pde4b, Pdia4, Pdk1, Pdk2, Pdk4, Per2, Pex11a, Pex19, Pgam5, Pgp, Pgrmc2, Pik3c2g, Pira2,
Pithd1, Pkdcc, Pklr, Pla1a, Pla2g12a, Plek2, Plekhf1, Plin2, Plin5, Plk1, Plk4, Plpp2, Pltp, Pm20d1, Pmf1, Pmm1, Pmp22, Pnisr, Pno1, Pnpla3, Pnpla8, Pola1, Pold1, Pold2, Pold4,
Pole, Pole2, Polg2, Rpa2, Polr1f, Polr3g, Pon3, Poteml2, Ppcs, Ppih, Ppil1, Ppil3, Ppm1k, Ppp1r14a, Ppp1r3b, Ppp2r2d, Pptc7, Praf2, Prc1, Prelid2, Prkab1, Prodh1, Prps2, Prr12, Prrg4,
Prss32, Prune2, Prxl2b, Psip1, Psma1, Psma4, Psma5, Psma7, Psmb9, Psmc3ip, Psmd1, Psmd12, Psmd13, Psmd14, Psmg2, Pter, Ptgr1, Ptgs1, Ptpa, Ptprf, Ptprj, Ptprk, Ptrh2, Pttg1, Pygl,
Qpct, R3hdm2, Rab30, Rab40b, Racgap1, Rad18, Rad21, Rad23a, Rad23b, Rad51c, Rangrf, Rapgef4, Raph1, Rarb, Rarres1, Rbbp7, Rbbp8, Rbfa, Rbl1, Rcan1, Rcc2, Reep4, Reep6, Reps2, Retreg1,
Rfc2, Rfc3, Rfc4, Rfc5, Rfx7, Rgs16, Rhobtb1, Rhof, Rnase4, Rnd3, Rnf144b, Rnf26, Rnps1, Rpa3, Rrm1, RT1-S3, Rtn4ip1, Rtn4rl1, S100a9, S1pr1, Sack1d, Sapcd2, Sardh, Sass6, Sat2,
Saxo6, Scarb2, Scrn2, Sdc4, Sdf2l1, Sds, Selenop, Serpina6, Serpinf2, Setd4, Sez6, Sfpq, Sgcb, Sgf29, Sgk1, Sgo1, Sh3bgrl, Sh3bgrl2, Shank2, Shcbp1, Sik3, Ska1, Ska3, Slc12a2, Slc16a1,
Slc16a6, Slc17a2, Slc17a4, Slc1a3, Slc20a2, Slc22a5, Slc25a10, Slc25a20, Slc25a21, Slc25a23, Slc25a25, Slc25a42, Slc25a45, Slc27a5, Slc28a2, Slc2a2, Slc2a5, Slc30a1, Slc35e3, Slc37a4, Slc39a10, Slc39a14, Slc3a2, Slc43a1, Slc43a2,
Slc45a3, Slc46a1, Slc4a1, Slc4a4, Slc6a12, Slc9d1, Slco1a6, Slco2b1, Slfn3, Sltm, Smarca2, Smc2, Smc4, Smim1, Snrnp25, Snrpa1, Snrpf, Snx10, Snx14, Sorbs1, Sorbs3, Xdh, Sorl1, Sox7, Spag5,
Spc24, Spc25, Spdl1, Spmip11, Sppl2a, Srd5a1, Srd5a3, Srxn1, Ssx2ip, St3gal1, St6gal1, Stac3, Stard13, Stat2, Stil, Stip1, Stk24, Stom, Suclg1, Sulf2, SUPT3, Syf2, Tacc3, Tardbp, Tas2r126,
Tatdn2, Tbc1d31, Tbl1xr1, Tbl3, Tcf19, Tcirg1, Tcp1, Tcp11l2, Tent5c, Tex10, Tfam, Tgif1, Thg1l, Thnsl2, Thrsp, Timcc, Timeless, Timm10b, Timm21, Timm8a1, Timm9, Tiparp, Tk1, Tkfc, Tlcd4,
Tln2, Tm7sf2, Tma16, Tmed5, Tmem106b, Tmem120a, Tmem14c, Tmem33, Tmem67, Tmpo, Tnfaip8l1, Tnfrsf12a, Tom1, Tom1l2, Tomm20, Top2a, Tor3a, Traip, Trim37, Trim59, Trmt6, Tsc22d1, Tstd3, Ttc32, Ttk,
Tuba4a, Tubb4b, Tubb5, Tubb6, Tubg1, Tubgcp2, Tusc3, Txndc11, Txnrd1, Tyms, Tyro3, U2af1, Ube2c, Ube2n, Ube2s, Ube2t, Uchl5, Ugp2, Ugt2b, Uhrf1, Umps, Unc5cl, Usp10, Usp14, Usp2,
Usp38, Vangl1, Vcl, Vegfa, Vkorc1, Vnn1, Vrk1, Vwa8, Wasl, Wdr43, Wdr46, Wee1, Wipf1, Wsb1, Xk, Xpnpep2, Xpo1, Xrcc2, Xtbd1, Yars2, Ypel3, Zdhhc2, Zfp266, Zfp292, Zfp367,
Zfp420, Zfp654, Zpr1, Zswim1, Zwilch, Zwint

Gene list: 24hr benzbromarone
